Gene set: CPC006 A375 6H-isoliquiritigenin-10.0
Species: Homo sapiens
Database: Enrichr library LINCS L1000 Chem Pert
Set type: genes differentially expressed after treatment with a drug or compound
Resource: https://clue.io/

Up-regulated or higher (15):
- APOE (apolipoprotein E)
- CACYBP (calcyclin binding protein)
- CD4 (CD4 molecule)
- CLN3 (CLN3 lysosomal/endosomal transmembrane protein, battenin)
- DICER1 (dicer 1, ribonuclease III)
- ERG (ETS transcription factor ERG)
- GJB3 (gap junction protein beta 3)
- HSP90B1 (heat shock protein 90 beta family member 1)
- HSPH1 (heat shock protein family H (Hsp110) member 1)
- MELK (maternal embryonic leucine zipper kinase)
- NOSIP (nitric oxide synthase interacting protein)
- PHGDH (phosphoglycerate dehydrogenase)
- PTK2B (protein tyrosine kinase 2 beta)
- SYNGR3 (synaptogyrin 3)
- TCERG1 (transcription elongation regulator 1)

Down-regulated or lower (15):
ADH5, APPBP2, CALU, CDC14B, CLEC1B, NRF1, PLEKHH3, PPP1R17, SMYD3, ZNF783, ZNF787, ZNF79, ZNHIT2, ZNHIT3, ZNHIT6
